Organism: Homo sapiens
Source: Harmonizome dataset LINCS L1000 CMAP Signatures of Differentially Expressed Genes for Small Molecules
Set type: small molecule perturbation
Association: gene-small molecule associations by differential expression of gene following small molecule perturbation
Measurement: gene expression by L1000 assay

Increased expression (41):
- TPM2 (tropomyosin 2)
- MTMR11 (myotubularin related protein 11)
- HMOX1 (heme oxygenase 1)
- TMEM123 (transmembrane protein 123)
- BNIP3 (BCL2 interacting protein 3)
- KDM3A (lysine demethylase 3A)
- QPCT (glutaminyl-peptide cyclotransferase)
- LDOC1 (LDOC1 regulator of NFKB signaling)
- KRT7 (keratin 7)
- CD40 (CD40 molecule)
- PPP1R3C (protein phosphatase 1 regulatory subunit 3C)
- SCGB1D2 (secretoglobin family 1D member 2)
- AK4 (adenylate kinase 4)
- UCP2 (uncoupling protein 2)
- GULP1 (GULP PTB domain containing engulfment adaptor 1)
- MEST (mesoderm specific transcript)
- EEF1A2 (eukaryotic translation elongation factor 1 alpha 2)
- NIT1 (nitrilase 1)
- ALDOC (aldolase, fructose-bisphosphate C)
- HSPA1A (heat shock protein family A (Hsp70) member 1A)
- 1060P11.3
- AMIGO2 (adhesion molecule with Ig like domain 2)
- ARG2 (arginase 2)
- GDF15 (growth differentiation factor 15)
- AZGP1 (alpha-2-glycoprotein 1, zinc-binding)
- SLC1A1 (solute carrier family 1 member 1)
- CD55 (CD55 molecule (Cromer blood group))
- KRT8 (keratin 8)
- MLPH (melanophilin)
- EIF5A (eukaryotic translation initiation factor 5A)
- SLC16A3 (solute carrier family 16 member 3)
- PLIN2 (perilipin 2)
- SEL1L3 (SEL1L family member 3)
- KRT18 (keratin 18)
- DDIT4 (DNA damage inducible transcript 4)
- TPD52L1 (TPD52 like 1)
- CRABP2 (cellular retinoic acid binding protein 2)
- GLRX (glutaredoxin)
- RPL38 (ribosomal protein L38)
- SLC2A3 (solute carrier family 2 member 3)
- SERPINB9 (serpin family B member 9)

Decreased expression (29):
- PLPP3 (phospholipid phosphatase 3)
- SNX7 (sorting nexin 7)
- PTN (pleiotrophin)
- HDAC9 (histone deacetylase 9)
- FST (follistatin)
- MARCKS (myristoylated alanine rich protein kinase C substrate)
- DACH1 (dachshund family transcription factor 1)
- SPRY2 (sprouty RTK signaling antagonist 2)
- S100A2 (S100 calcium binding protein A2)
- ENPP2 (ectonucleotide pyrophosphatase/phosphodiesterase 2)
- GATM (glycine amidinotransferase)
- DDX39A (DExD-box helicase 39A)
- RRS1 (regulator of ribosome synthesis 1)
- DKK1 (dickkopf Wnt signaling pathway inhibitor 1)
- PTPRZ1 (protein tyrosine phosphatase receptor type Z1)
- SNX11 (sorting nexin 11)
- IL1R2 (interleukin 1 receptor type 2)
- AKAP8 (A-kinase anchoring protein 8)
- SPRR1B (small proline rich protein 1B)
- HOXA5 (homeobox A5)
- ZIC1 (Zic family zinc finger 1)
- PLTP (phospholipid transfer protein)
- TSPAN3 (tetraspanin 3)
- SRPX (sushi repeat containing protein X-linked)
- EPHA3 (EPH receptor A3)
- TCF4 (transcription factor 4)
- TIMP3 (TIMP metallopeptidase inhibitor 3)
- CASP3 (caspase 3)
- GPM6B (glycoprotein M6B)

Set: BRD-K83816656_-666_A375_6.0_h_10.0_um
